# S0-EE-XGEL_0.01uM

Organism: Homo sapiens
Source: Harmonizome dataset NIBR DRUG-seq U2OS MoA Box Gene Expression Profiles
Set type: drug perturbation
Association: gene-drug perturbation associations by differential expression of gene following drug perturbation
Measurement: gene expression by RNA-seq

Dose=0.01uM, L-Moses, KAT2B, KAT2A inhibitor targeting KAT2B (Novartis, 131698638)

Increased expression (16):
RPS29, RPS13, CD63, RPL23, NNMT, RPL35, FAU, RPS21, UQCR10, UQCRQ, RPS9, RPS17, MRPL51, SNRPC, RPS15A, NDUFB6

Decreased expression (3):
- TMED9 (transmembrane p24 trafficking protein 9)
- MAPK7 (mitogen-activated protein kinase 7)
- PKM (pyruvate kinase M1/2)

Link: https://pubchem.ncbi.nlm.nih.gov/compound/131698638
